Organism: Mus musculus
Source: BioGRID ORCS
Library: mTKO (mouseTKO) (CRISPRn, knockout, Cas9)
Format: Pool, positive and negative selection
Genes scored: 19063
Analysis: DrugZ
Hit criterion: Score.3 (FDR) < 0.05 OR Score.5 (FDR) < 0.05
Study: Lawson KA (2020), PMID 32968282

Hits (139):
- Socs1 (suppressor of cytokine signaling 1): Z-score -15.4
- Atg10 (autophagy related 10): Z-score -14.4
- Atg7 (autophagy related 7): Z-score -13.2
- Fadd (Fas associated via death domain): Z-score -12.4
- Ube2n (ubiquitin-conjugating enzyme E2N): Z-score -12.2
- Fitm2 (fat storage-inducing transmembrane protein 2): Z-score -10.8
- Atg12 (autophagy related 12): Z-score -10.2
- Rnf31 (ring finger protein 31): Z-score -9.5
- Atg3 (autophagy related 3): Z-score -9.24
- Rb1cc1 (RB1-inducible coiled-coil 1): Z-score -9.14
- Ripk1 (receptor (TNFRSF)-interacting serine-threonine kinase 1): Z-score -8.4
- Cflar (CASP8 and FADD-like apoptosis regulator): Z-score -7.93
- Vps13a (vacuolar protein sorting 13A): Z-score -7.79
- Vps4b (vacuolar protein sorting 4B): Z-score -7.73
- Atg14 (autophagy related 14): Z-score -7.65
- Mettl14 (methyltransferase 14, N6-adenosine-methyltransferase subunit): Z-score -7.59
- Pdcd6ip (programmed cell death 6 interacting protein): Z-score -7.47
- Rbck1 (RanBP-type and C3HC4-type zinc finger containing 1): Z-score -7.39
- Casp8 (caspase 8): Z-score -7.05
- Elob (elongin B): Z-score -6.63
- Atg5 (autophagy related 5): Z-score -6.33
- Ggps1 (geranylgeranyl diphosphate synthase 1): Z-score -6.12
- Pex3 (peroxisomal biogenesis factor 3): Z-score -6.08
- Scap (SREBF chaperone): Z-score -5.97
- Ssu72 (Ssu72 RNA polymerase II CTD phosphatase homolog (yeast)): Z-score -5.85
- Psmb1 (proteasome (prosome, macropain) subunit, beta type 1): Z-score -5.69
- Znhit2 (zinc finger, HIT domain containing 2): Z-score -5.66
- Ppil2 (peptidylprolyl isomerase (cyclophilin)-like 2): Z-score -5.53
- Chmp6 (charged multivesicular body protein 6): Z-score -5.38
- Pgk1 (phosphoglycerate kinase 1): Z-score -5.37
- Mettl3 (methyltransferase 3, N6-adenosine-methyltransferase complex catalytic subunit): Z-score -5.16
- Trappc11 (trafficking protein particle complex 11): Z-score -4.85
- Dnm2 (dynamin 2): Z-score -4.78
- Hemk2 (HemK methyltransferase 2, ETF1 glutamine and histone H4 lysine): Z-score -4.67
- Sec22b (SEC22 homolog B, vesicle trafficking protein): Z-score -4.64
- Dcps (decapping enzyme, scavenger): Z-score -4.57
- Hdac3 (histone deacetylase 3): Z-score -4.55
- Lemd2 (LEM domain containing 2): Z-score -4.55
- Pex2 (peroxisomal biogenesis factor 2): Z-score -4.46
- Pex16 (peroxisomal biogenesis factor 16): Z-score -4.45
- Ciao2b (cytosolic iron-sulfur assembly component 2B): Z-score -4.43
- Pmm2 (phosphomannomutase 2): Z-score -4.42
- Tk1 (thymidine kinase 1): Z-score -4.39
- Ptpn2 (protein tyrosine phosphatase, non-receptor type 2): Z-score -4.38
- Vdac2 (voltage-dependent anion channel 2): Z-score -4.38
- Fech (ferrochelatase): Z-score -4.34
- Knl1 (kinetochore scaffold 1): Z-score -4.34
- Aldh4a1 (aldehyde dehydrogenase 4 family, member A1): Z-score -4.31
- Tor1aip2 (torsin A interacting protein 2): Z-score -4.3
- Ddx41 (DEAD box helicase 41): Z-score -4.3
- Fis1 (fission, mitochondrial 1): Z-score -4.25
- Eif3l (eukaryotic translation initiation factor 3, subunit L): Z-score -4.21
- Ccnh (cyclin H): Z-score -4.19
- Zcchc7 (zinc finger, CCHC domain containing 7): Z-score -4.18
- Cdc27 (cell division cycle 27): Z-score -4.16
- Slc35a2 (solute carrier family 35 (UDP-galactose transporter), member A2): Z-score -4.1
- Slc20a2 (solute carrier family 20, member 2): Z-score -4.09
- Hspa8 (heat shock protein family A (Hsp70) member 8): Z-score -4.06
- Azin1 (antizyme inhibitor 1): Z-score -4.03
- Smg6 (SMG6 nonsense mediated mRNA decay factor): Z-score -4.02
- Tubb5 (tubulin, beta 5 class I): Z-score -3.99
- Taf13 (TATA-box binding protein associated factor 13): Z-score -3.97
- Ppp1r15b (protein phosphatase 1, regulatory subunit 15B): Z-score -3.96
- Rundc3b (RUN domain containing 3B): Z-score -3.93
- Traf2 (TNF receptor-associated factor 2): Z-score -3.93
- Ric1 (RAB6A GEF complex partner 1): Z-score -3.85
- Psmd13 (proteasome (prosome, macropain) 26S subunit, non-ATPase, 13): Z-score -3.85
- Usp36 (ubiquitin specific peptidase 36): Z-score -3.84
- Sp110 (Sp110 nuclear body protein): Z-score -3.84
- Rpl30 (ribosomal protein L30): Z-score -3.83
- Cox6c (cytochrome c oxidase subunit 6C): Z-score -3.83
- Dusp4 (dual specificity phosphatase 4): Z-score -3.82
- Pfn1 (profilin 1): Z-score -3.82
- Tomm40 (translocase of outer mitochondrial membrane 40): Z-score -3.79
- Tpi1 (triosephosphate isomerase 1): Z-score -3.79
- Cstf2 (cleavage stimulation factor, 3' pre-RNA subunit 2): Z-score -3.79
- Pex12 (peroxisomal biogenesis factor 12): Z-score -3.77
- Eif3f (eukaryotic translation initiation factor 3, subunit F): Z-score -3.76
- Dhx36 (DEAH-box helicase 36): Z-score -3.75
- Tpm3 (tropomyosin 3, gamma): Z-score -3.75
- Eif3k (eukaryotic translation initiation factor 3, subunit K): Z-score -3.75
- Vps13d (vacuolar protein sorting 13D): Z-score -3.75
- Aqr (aquarius): Z-score -3.74
- Arpc4 (actin related protein 2/3 complex, subunit 4): Z-score -3.73
- Tmem208 (transmembrane protein 208): Z-score -3.71
- Atg13 (autophagy related 13): Z-score -3.71
- Trappc3 (trafficking protein particle complex 3): Z-score -3.68
- Ahctf1 (AT hook containing transcription factor 1): Z-score -3.64
- Lgsn (lengsin, lens protein with glutamine synthetase domain): Z-score -3.64
- Cavin2 (caveolae associated 2): Z-score -3.63
- Pgam5 (phosphoglycerate mutase family member 5): Z-score -3.63
- Il31ra (interleukin 31 receptor A): Z-score -3.62
- Ddx6 (DEAD-box helicase 6): Z-score -3.6
- Vmp1 (vacuole membrane protein 1): Z-score -3.59
- Nxph2 (neurexophilin 2): Z-score -3.58
- Coasy (Coenzyme A synthase): Z-score -3.58
- Msl3 (MSL complex subunit 3): Z-score -3.58
- Api5 (apoptosis inhibitor 5): Z-score -3.57
- Morc2a (microrchidia 2A): Z-score -3.57
- Prok2 (prokineticin 2): Z-score -3.55
- Hscb (HscB iron-sulfur cluster co-chaperone): Z-score -3.54
- Rapgef4 (Rap guanine nucleotide exchange factor (GEF) 4): Z-score -3.54
- Stub1 (STIP1 homology and U-Box containing protein 1): Z-score -3.53
- Cep55 (centrosomal protein 55): Z-score -3.52
- Irf2 (interferon regulatory factor 2): Z-score -3.5
- Nip7 (NIP7, nucleolar pre-rRNA processing protein): Z-score -3.5
- Vps25 (vacuolar protein sorting 25): Z-score -3.5
- Pcbp1 (poly(rC) binding protein 1): Z-score -3.49
- Cog3 (component of oligomeric golgi complex 3): Z-score -3.49
- Polr3a (polymerase (RNA) III (DNA directed) polypeptide A): Z-score -3.47
- Tyms (thymidylate synthase): Z-score -3.47
- Tfdp1 (transcription factor Dp 1): Z-score -3.45
- Rbm27 (RNA binding motif protein 27): Z-score -3.44
- Myo1h (myosin 1H): Z-score -3.44
- Patz1 (POZ (BTB) and AT hook containing zinc finger 1): Z-score 3.84
- Timm50 (translocase of inner mitochondrial membrane 50): Z-score 3.85
- Hps4 (HPS4, biogenesis of lysosomal organelles complex 3 subunit 2): Z-score 3.85
- Snw1 (SNW domain containing 1): Z-score 3.91
- Stat1 (signal transducer and activator of transcription 1): Z-score 4.04
- Pigl (phosphatidylinositol glycan anchor biosynthesis, class L): Z-score 4.08
- Naf1 (nuclear assembly factor 1 ribonucleoprotein): Z-score 4.09
- Zfat (zinc finger and AT hook domain containing): Z-score 4.25
- Lsm5 (LSM5 homolog, U6 small nuclear RNA and mRNA degradation associated): Z-score 4.34
- Ifngr1 (interferon gamma receptor 1): Z-score 4.41
- Nppa (natriuretic peptide type A): Z-score 4.44
- Synj2bp (synaptojanin 2 binding protein): Z-score 4.53
- Pcdhb13 (protocadherin beta 13): Z-score 4.66
- Aass (aminoadipate-semialdehyde synthase): Z-score 4.71
- Actr2 (actin related protein 2): Z-score 4.71
- Ccnf (cyclin F): Z-score 4.74
- Jak2 (Janus kinase 2): Z-score 4.76
- Jak1 (Janus kinase 1): Z-score 5
- Pes1 (pescadillo ribosomal biogenesis factor 1): Z-score 5.15
- Nup85 (nucleoporin 85): Z-score 5.24
- Tomm22 (translocase of outer mitochondrial membrane 22): Z-score 5.34
- Ifngr2 (interferon gamma receptor 2): Z-score 5.38
- Ins1 (insulin I): Z-score 5.43
- Cdc26 (cell division cycle 26): Z-score 6.57
- Rnmt (RNA (guanine-7-) methyltransferase): Z-score 7.17

Screen: Response to IFNgamma in RenCa, Interferon gamma 10.0 ng/mL
Genes with a positive Z-score confer increased proliferation in response to IFN-gamma upon KO, genes with a negative Z-score confer reduced proliferation in response to IFN-gamma upon KO
Cells: RenCa (Mouse kidney carcinoma cell)
Setup: Cytokine exposure, 15 Days, Interferon gamma 10.0 ng/mL
Phenotype: cell proliferation
